LJP006 HEPG2 24H-WZ-4-145-0.37
Homo sapiens, Enrichr library LINCS L1000 Chem Pert

Set type: genes differentially expressed after treatment with a drug or compound
Resource: https://clue.io/

Up-regulated or higher (27):
- ABL1 (ABL proto-oncogene 1, non-receptor tyrosine kinase)
- APOD (apolipoprotein D)
- ARL6IP5 (ARF like GTPase 6 interacting protein 5)
- CD52 (CD52 molecule)
- CD55 (CD55 molecule (Cromer blood group))
- CDK19 (cyclin dependent kinase 19)
- COL11A1 (collagen type XI alpha 1 chain)
- DSP (desmoplakin)
- DUSP1 (dual specificity phosphatase 1)
- GREM1 (gremlin 1, DAN family BMP antagonist)
- IKZF1 (IKAROS family zinc finger 1)
- LXN (latexin)
- MAP1LC3B (microtubule associated protein 1 light chain 3 beta)
- MEF2C (myocyte enhancer factor 2C)
- MYBPC1 (myosin binding protein C1)
- PIP (prolactin induced protein)
- PROM1 (prominin 1)
- RHOB (ras homolog family member B)
- SERPINA3 (serpin family A member 3)
- SFRP1 (secreted frizzled related protein 1)
- SLC2A3 (solute carrier family 2 member 3)
- SLCO4A1 (solute carrier organic anion transporter family member 4A1)
- SQSTM1 (sequestosome 1)
- TPP1 (tripeptidyl peptidase 1)
- TXNIP (thioredoxin interacting protein)
- VDAC1 (voltage dependent anion channel 1)
- VIM (vimentin)

Down-regulated or lower (52):
ADRB2, ANK3, ASPN, AURKB, BACE2, BIRC5, C2CD5, CAV1, CCNA2, CCNF, CDC25B, CDK1, CENPA, CFH, COL1A2, COL3A1, DKK3, DNASE1L3, DPYD, EFEMP1, EML1, FABP5, FRZB, GAL, HERC6,
HMGB3, ID1, IFI44, IFI44L, IFITM1, IFITM3, IL1R1, INPP4B, KIF20A, LAPTM4B, LHFPL6, LPL, LUM, LY6E, MAB21L2, MAOA, NOTCH1, PNMA2, PTGER4, PXMP2, RRS1, RTN1, SNX7, SPC25, TOP2A,
UBE2C, XIST
